Set: BRD-A03216249_mepivacaine_VCAP_24.0_h_10.0_um
Species: Homo sapiens
Database: Harmonizome dataset LINCS L1000 CMAP Signatures of Differentially Expressed Genes for Small Molecules
Set type: small molecule perturbation
Association: gene-small molecule associations by differential expression of gene following small molecule perturbation
Measurement: gene expression by L1000 assay

Increased expression (26):
- HMOX1 (heme oxygenase 1)
- CSRP1 (cysteine and glycine rich protein 1)
- UBR7 (ubiquitin protein ligase E3 component n-recognin 7)
- ADK (adenosine kinase)
- PCOLCE (procollagen C-endopeptidase enhancer)
- MT1E (metallothionein 1E)
- NDRG2 (NDRG family member 2)
- AKR1C3 (aldo-keto reductase family 1 member C3)
- TSPAN3 (tetraspanin 3)
- ADIRF (adipogenesis regulatory factor)
- PRELP (proline and arginine rich end leucine rich repeat protein)
- MT1X (metallothionein 1X)
- 1060P11.3
- COL14A1 (collagen type XIV alpha 1 chain)
- SORBS3 (sorbin and SH3 domain containing 3)
- FHL1 (four and a half LIM domains 1)
- TSPAN4 (tetraspanin 4)
- PDGFRL (platelet derived growth factor receptor like)
- MT1HL1 (metallothionein 1H like 1)
- IFI27 (interferon alpha inducible protein 27)
- SDC4 (syndecan 4)
- PPP1R3C (protein phosphatase 1 regulatory subunit 3C)
- MT1F (metallothionein 1F)
- DMAC2L (distal membrane arm assembly component 2 like)
- ACAT2 (acetyl-CoA acetyltransferase 2)
- KRT19 (keratin 19)

Decreased expression (12):
TRIB2 KIF14 H2AC6 COL4A5 CXCR4 CHI3L1 CX3CR1 S100A9 ACSL1 S100A8 KIF20A H2BC12
